# EPG-MCF10A

Organism: Homo sapiens
Source: Enrichr library LINCS L1000 Ligand Perturbations
Set type: genes differentially expressed after treatment with a ligand
Resource: https://clue.io/

Up-regulated or higher (153):
SNAI2, RGS5, RGS16, MYRF, IGFBP2, HYAL1, ST18, RCAN2, GLUL, MSMB, RASGRP1, NFATC3, CYCS, EIF4A2, VNN1, SARS1, CD55, F5, HSP90B1, TNNT1, FKBP4, PLCL1, ACP3, MEF2C, PLA2G4A,
DOK5, C14orf132, H3C10, SCNN1A, RBM41, GPRC5B, ANPEP, PTN, ANXA4, CX3CL1, CP, GBP2, PLAGL1, TCF7L2, MUC16, SCGB2A1, TNFRSF21, CEP15, RGS3, HIC2, OXTR, VCAM1, VAMP1, CCK, FGFR2,
SERPINA1, NTS, DPYD, S100P, ALDH2, ZNF217, SCGB2A2, GNE, TBC1D9, ALOX5, CHN1, GJA1, SLC38A2, VTCN1, ACSM3, GABBR1, MECOM, ORM1, TMSB15A, RTN2, ASS1, CD40, APBB2, MFAP5, CYP3A5,
C6orf62, CHI3L1, ARL4C, ZW10, CCL4, KLK3, PTGER3, PLEKHA5, ARNT2, FGB, SEL1L, AZGP1, HYOU1, SLC5A3, BTG2, DCN, USP25, LIMK2, A2M, AQP9, FHOD3, ST6GAL1, RECK, PSAT1, SHB,
LOC100505650, RNF167, HSPA6, SRGN, ADGRG2, KLK2, FZD5, DAAM2, ARMCX2, MAN1A1, CA2, CPQ, NPTX2, WT1, HAPLN1, SLC31A2, RGCC, STAR, KRT23, PTGER2, COL11A1, NEFL, RTN1, ADAMTS5, PID1,
OGN, SERPINB9, CPS1, TPD52L1, COL8A2, SLC39A14, CPE, MTSS1, AGTR1, RNH1, CASP10, GBP1, KLRF1, PLCB1, CHAC1, PLAAT4, CYTIP, LAMP2, SST, GAGE3, DLK1, FCHO1, NID1, MYBPC1, GSTA1,
RCBTB2, MT1M, SCGB1D2

Down-regulated or lower (157):
ACTB, AK1, AKAP12, ALDH1A3, ANKRD10, ANXA6, AP1S1, AREG, ARPC1B, BCL2A1, BLM, CCL18, CCL21, CCN1, CCND2, CD59, CDC42, CDH3, CDKN2A, CIAPIN1, CKS2, COL4A2, COL9A3, COTL1, CPVL,
CTSZ, CTTN, CXCL2, CXCL8, CYP51A1, DCBLD2, DLC1, DPEP1, ECM1, EIF5A, ELK3, ELL2, EREG, FABP7, FAM222B, FCGBP, FGFBP1, FOSL1, FOXC1, FUCA1, GADD45B, GATM, GFUS, GPM6A, GPRC5A,
GPX1, GPX3, HACD1, HEY1, HMGCS1, HOPX, HOXA1, HOXA10, HS3ST1, ICA1, IER3, IGFBP7, IL6ST, ISG15, IVL, JADE2, JPT1, KCNJ15, KLF6, KRT13, KRT5, KRT6B, LAGE3, LAMC2, LAMP3,
LDLR, LIF, LPL, LTBP1, LTBP3, LTF, LY6D, MALL, MAP2K3, MAP7, MAPK13, MCAM, MCF2L, ME1, METRN, MGP, MLEC, MMP12, MOXD1, MS4A6A, MSRB2, MTCL1, MYO6, NCF4, NCK1,
NMB, NOSIP, NRN1, OSMR, PDE8B, PHLDA1, PHLDA2, PKM, PLAU, PLIN3, PLOD2, RAB25, RBP1, RFC2, RHCG, RUBCNL, S100A2, S100A7, SEL1L3, SELENOT, SERPINB1, SERPINB2, SFN, SFRP1, SFTPB,
SIRPG, SLC15A2, SLC16A3, SLC39A8, SLC47A1, SLC5A6, SMOX, SPRR1A, SPRR1B, SPRR2B, SPRR3, ST14, STK17A, SUSD6, TARBP1, TFPI, TGFBI, TMOD1, TNC, TNFAIP3, TNFRSF12A, TNIP1, TOP1, TPCN1, TPM4,
TPSAB1, TPSB2, TRIP6, TSPAN3, UCHL1, UGCG, WDR1
